Set: AZD1152
Species: Homo sapiens
Database: Harmonizome dataset DeepCoverMOA Drug Mechanisms of Action
Link: https://pubchem.ncbi.nlm.nih.gov/compound/11497983
Set type: drug perturbation
Association: gene-small molecule associations by differential expression of gene following small molecule perturbation
Measurement: protein expression by mass spectrometry

High expression (98):
- MDM2 (MDM2 proto-oncogene)
- TP53 (tumor protein p53)
- CDKN1A (cyclin dependent kinase inhibitor 1A)
- ZNF263 (zinc finger protein 263)
- CCND1 (cyclin D1)
- NCOA4 (nuclear receptor coactivator 4)
- PHLDA3 (pleckstrin homology like domain family A member 3)
- TP53I3 (tumor protein p53 inducible protein 3)
- TSPAN3 (tetraspanin 3)
- GDF15 (growth differentiation factor 15)
- TRIAP1 (TP53 regulated inhibitor of apoptosis 1)
- FAS (Fas cell surface death receptor)
- CHDH (choline dehydrogenase)
- TNFRSF10B (TNF receptor superfamily member 10b)
- POLH (DNA polymerase eta)
- KDM4B (lysine demethylase 4B)
- RRM2B (ribonucleotide reductase regulatory TP53 inducible subunit M2B)
- DDB2 (damage specific DNA binding protein 2)
- NEU3 (neuraminidase 3)
- SERPINB5 (serpin family B member 5)
- CD63 (CD63 molecule)
- TM7SF3 (transmembrane 7 superfamily member 3)
- MRPL50 (mitochondrial ribosomal protein L50)
- RINL (Ras and Rab interactor like)
- SNCA (synuclein alpha)
- TDG (thymine DNA glycosylase)
- ZNF766 (zinc finger protein 766)
- PSIP1 (PC4 and SRSF1 interacting protein 1)
- IFITM3 (interferon induced transmembrane protein 3)
- HAS3 (hyaluronan synthase 3)
- PKNOX1 (PBX/knotted 1 homeobox 1)
- BBS4 (Bardet-Biedl syndrome 4)
- BMP1 (bone morphogenetic protein 1)
- NUCKS1 (nuclear casein kinase and cyclin dependent kinase substrate 1)
- HFE (homeostatic iron regulator)
- PRSS8 (serine protease 8)
- LZTS1 (leucine zipper tumor suppressor 1)
- IREB2 (iron responsive element binding protein 2)
- STARD4 (StAR related lipid transfer domain containing 4)
- DDIT4 (DNA damage inducible transcript 4)
- FDXR (ferredoxin reductase)
- TIGAR (TP53 induced glycolysis regulatory phosphatase)
- IKBIP (IKBKB interacting protein)
- CYBA (cytochrome b-245 alpha chain)
- FBXO22 (F-box protein 22)
- ADGRG1 (adhesion G protein-coupled receptor G1)
- GALNT5 (polypeptide N-acetylgalactosaminyltransferase 5)
- FAM117B (family with sequence similarity 117 member B)
- SNX16 (sorting nexin 16)
- ZFYVE9 (zinc finger FYVE-type containing 9)
- NR4A2 (nuclear receptor subfamily 4 group A member 2)
- TFDP2 (transcription factor Dp-2)
- GAS6 (growth arrest specific 6)
- FXN (frataxin)
- TINAGL1 (tubulointerstitial nephritis antigen like 1)
- LMBRD1 (LMBR1 domain containing 1)
- PLA2G6 (phospholipase A2 group VI)
- S100A2 (S100 calcium binding protein A2)
- NOTCH1 (notch receptor 1)
- CLK1 (CDC like kinase 1)
- AEN (apoptosis enhancing nuclease)
- SERPINE1 (serpin family E member 1)
- VAMP8 (vesicle associated membrane protein 8)
- PKD2 (polycystin 2, transient receptor potential cation channel)
- NBR1 (NBR1 autophagy cargo receptor)
- TOB1 (transducer of ERBB2, 1)
- PDCD4 (programmed cell death 4)
- PRRG1 (proline rich and Gla domain 1)
- HSPA4L (heat shock protein family A (Hsp70) member 4 like)
- PPM1D (protein phosphatase, Mg2+/Mn2+ dependent 1D)
- DEDD (death effector domain containing)
- CMBL (carboxymethylenebutenolidase homolog)
- KDM5B (lysine demethylase 5B)
- ADAM19 (ADAM metallopeptidase domain 19)
- ZNF564 (zinc finger protein 564)
- SP140L (SP140 like nuclear body protein)
- ALPK1 (alpha kinase 1)
- SLC49A4 (solute carrier family 49 member 4)
- PRDM4 (PR/SET domain 4)
- TYSND1 (trypsin like peroxisomal matrix peptidase 1)
- APOBEC3C (apolipoprotein B mRNA editing enzyme catalytic subunit 3C)
- AMZ2 (archaelysin family metallopeptidase 2)
- GEMIN7 (gem nuclear organelle associated protein 7)
- ELFN2 (extracellular leucine rich repeat and fibronectin type III domain containing 2)
- NQO1 (NAD(P)H quinone dehydrogenase 1)
- MAP2K5 (mitogen-activated protein kinase kinase 5)
- TRAF4 (TNF receptor associated factor 4)
- TP73 (tumor protein p73)
- DTNA (dystrobrevin alpha)
- NMU (neuromedin U)
- CPEB4 (cytoplasmic polyadenylation element binding protein 4)
- UBTD1 (ubiquitin domain containing 1)
- TAX1BP1 (Tax1 binding protein 1)
- KIF20A (kinesin family member 20A)
- FAT1 (FAT atypical cadherin 1)
- JARID2 (jumonji and AT-rich interaction domain containing 2)
- MSMO1 (methylsterol monooxygenase 1)
- FUCA1 (alpha-L-fucosidase 1)

Low expression (100):
MCOLN2 ALPK3 ZNF12 CASP2 MVK SLC29A2 DENND3 CEP78 CCDC91 CRCP TNFSF9 MYH13 AXIN1 CDC6 CFAP36 PIP RNF115 HGH1 HGFAC CD58 SPPL2B F3 ACD SIPA1L2 CCDC158
EMC10 NME6 KMT2E NTHL1 CDT1 BORCS5 SGCE BCL9 ENO1 DTL RND3 PPT1 ZKSCAN2 NLRP1 RABEP2 STC2 HAUS7 RNASEH2C ING4 MROH6 IVNS1ABP ADAMTS7 NAAA GLT8D1 CLTA
JUN GINS2 GABPB2 LRP1 MGMT PEX5 SEZ6L2 TSPYL2 MUTYH SMPD1 ADCY9 CCNE2 E2F8 ENTPD7 ABTB2 GRK5 E2F2 DMWD TACC3 RAB36 VDR ANKRD10 LRRC45 GMNN SH2B3
LRP11 CHCHD4 DDX12P IMPA2 RCHY1 TRIP11 BCL2L12 RELT CALCOCO1 CPA4 FAM111B ABHD2 KLHL23 ZNF503 UGCG PRMT2IP TIPIN SKA3 DNAJC24 CDCA7 MCM10 CREBZF SLC25A28 ODC1 CCNF
